# Vorinostat-Resistant Hct116 Vorinostat-Resistance Candidate GSE56788 5

Organism: Homo sapiens
Source: Enrichr library RNAseq Automatic GEO Signatures Human
Set type: genes differentially expressed between conditions of a GEO RNA-seq study

Up-regulated or higher (250):
PLIN3, PSMA7, MICA, BRF2, ZNF655, GCLC, VASP, FERMT2, ABHD4, HMGA2, PSMB2, PSMC4, FTH1, IQGAP1, CMPK1, SOD1, PLK3, CTSD, PSMB5, PSMA6, SRXN1, PSMC1, SFN, PSMA5, PSMC3,
UFD1, TRAPPC1, TXNRD1, VEZT, PSMB1, OSGIN1, PSME4, SQSTM1, AKAP12, CTSL, FGF19, ANKEF1, FUCA2, PSMA1, TAF13, AP4B1, SLC7A11, GBF1, PFN2, ATP6V0A1, ORMDL2, ACADVL, TUBB4A, BABAM1, NRDC,
SDR42E1, DIP2C, ALS2, ELOVL1, PSMB4, MSRB1, ANXA5, EIF1, MFSD12, MCFD2, MAP1B, ACO2, CD63, CAPNS1, RPS27L, ATG4A, TTLL7, TNFRSF1A, UPP1, BLOC1S2, LAMC1, LGALS8, SH3BGRL3, SLC10A7, KCMF1,
VCP, NXPE3, G6PD, SPP1, PSMD3, PSMD8, NQO2, CDS2, KIF1B, ATP6V0E1, MAPRE2, PSMA2, PI4K2A, BLMH, TNFRSF10A, PCYT1A, ANXA7, CD59, ADAM9, ILK, CLIC1, TUBB2A, DPP9, CDCP1, PSMD4,
GABARAPL1, KIAA1217, S100A11, RPS6KC1, WWP1, POMP, OSBPL10, AREG, FTL, LETM2, ITFG1, GSTP1, TXN, PSMA3, GSR, ABCB6, MAN2B1, LMNA, FBXO2, UBASH3B, PSMC2, PHTF1, ME1, FLNA, VMP1,
MT2A, MYL6, ALDH2, CAPN2, PSMD14, RHOC, UBR3, PSD3, SAMD4B, PSMD12, MYADM, MYL9, RIOK3, PHLDA2, MSN, MVP, CDKN1A, CYP4F11, BSCL2, PSMD1, SERPINE1, PLAA, CD151, ULBP2, NPLOC4,
CC2D1B, CHMP2B, STK40, CHMP5, PSMD2, NPC1, RTCA, TPRG1L, GRAMD1B, PSMD6, PSMC5, LCP1, PROCR, MAP1LC3B, PDZD11, RTN4, GPAT3, SEC24D, DSTN, HSPB8, PSAP, HPCAL1, SULT1A4, TMEM205, NSFL1C,
RALGAPA1, GLRX3, DAP3, ATP1B1, S100A10, PLEK2, ABHD3, TATDN1, LURAP1L, PSMB6, GLA, FAM219A, PELO, PHF1, CLU, HTATIP2, PSMB3, ANXA2, LAMC2, IL6R, CSTB, TPM4, GPRC5A, TOR4A, MFSD11,
LIPH, UBC, ACOT13, NT5E, LIMA1, SEM1, LDLR, SCPEP1, GAPDH, PLS3, PHKB, PIR, TLR6, KIAA0319, KCTD20, TXNL1, BLVRB, S100A16, COXFA4, ALKBH6, GDF15, AIFM2, B4GALNT1, AKR1B10, ZFP36,
ASPH, LAMB3, USP12, BACH1, ANXA1, BBIP1, MEAK7, BLZF1, DNAJB4, DOLPP1, KATNAL1, MICB, CYB5R1, FAS, GHITM, CCN2, ABCD1, ABCC2, CLIP1, BCAR3, ITGA2, ITPKC, PSMB7, KCTD9, SERPINB5

Down-regulated or lower (250):
ABHD10, ABHD17C, ACOT7, ADGRF1, ADGRL1, ALDH1A3, ALDH5A1, ANAPC5, ANKS6, APIP, APMAP, ARHGAP18, ARHGAP19, ARHGAP4, ARL4C, ATXN7L3B, AXIN2, BRI3BP, BRIP1, C1orf226, C1orf35, C5orf24, CBX1, CBX5, CCAR2,
CCDC3, CCDC85C, CCNF, CD24, CDC42SE2, CDCA7, CDCA7L, CDK6, CEP95, CERK, CFAP20, CFAP97, CFDP1, CHDH, COX5B, CPNE7, CPOX, CRABP2, CRLF1, CTNNB1, CUEDC1, CXXC5, CYB5B, CYP24A1, DBN1,
DCP2, DDAH1, DDX18, DENND11, DEPDC1B, DMTN, DNAJC14, DPYSL5, DTX4, DUT, DVL2, DYRK2, E2F1, E2F3, EHF, EHMT2, EPOP, ESCO2, ESPL1, F2R, FADS2, FAM168A, FAM171A1, FAM89A, FANCI,
FKBP5, FOCAD, FOXO3, FYTTD1, GALNT10, GALNT2, GAREM2, GM2A, GNAQ, GPD2, GPT2, GRHL2, GRIN2B, H1-10, H2AX, HACL2, HADH, HDDC2, HES6, HMGB2, HMGB3, HMGN2, HNRNPA0, HNRNPA3, HNRNPD,
HOMER3, HOXB9, HSDL1, INPP4B, INTS14, IQSEC1, ITPRID2, ITPRIPL2, JADE2, JPH1, KANK2, KATNB1, KDSR, KHSRP, KIF15, KIF20A, KIFC1, KITLG, KLHL23, KLHL8, LCN2, LIG1, LPGAT1, LRRCC1, LY6E,
LYN, MACROH2A2, MARCKSL1, MBTD1, MCCC2, METTL15P1, MEX3A, MEX3D, MFHAS1, MKX, MLEC, MLLT6, MORC4, MPP7, MSI2, MSX1, MTA1, MYB, MYBL2, MYH10, MYO1D, NCBP2, NCOA6, NEIL2, NEK6,
NFE2L3, NFIB, NIPA1, NSD2, NT5DC2, NUCKS1, NUDT1, NUP210, NUP62, NUSAP1, ODAD2, OGFRL1, OSMR, PALD1, PALM2AKAP2, PANX1, PARVB, PEG10, PEX5, PFKL, PHLDB2, PIMREG, PKP4, PLEKHJ1, PLXNB2,
PM20D2, POC1A, PODXL, POLA1, PON2, PRF1, PRPS2, PRR11, PSMD13, PTMA, PTMAP5, PTPRS, RAB8B, RABL6, RAD17, RAD21, RAPGEF5, RHOA, RNF166, RTL6, SCARA3, SEMA4D, SEMA6B, SEPHS1, SFXN2,
SIK2, SKI, SLC1A3, SLC25A10, SLC25A24, SLC26A2, SLC30A9, SLC35B2, SLC37A4, SLC66A2, SLC68A1, SLC7A2, SOD2, SOX4, SRD5A1, ST6GAL1, STMN1, STMN3, SUMO2, SUSD2, TCF3, TDG, TGIF2, THAP12, THEM6,
TIMELESS, TM4SF18, TMEM129, TNS3, TONSL, TRIB2, TRRAP, TSEN34, TULP3, UBAP2, UBE2G2, UHRF1, USP22, USP37, USP39, VANGL1, VPS37B, VSNL1, WNT16, WRNIP1, ZMYND11, ZNF395, ZNF580, ZNF618, ZNF704

Study: GSE56788
